Organism: Homo sapiens
Source: Enrichr library L1000 Kinase and GPCR Perturbations
Set type: genes differentially expressed after knockdown, knockout, mutation or overexpression of the named gene
Resource: https://clue.io/

Up-regulated or higher (300):
ZNF749, RFPL1, GRM7, HCG4, SPSB1, MAP1LC3B, LOC57399, RBPJL, TMEM238L, FGD1, ZNF510, SPICE1, ELOA2, ZFR2, VAC14, MTHFR, GHRH, TAS2R10, PARP11, SPACA1, EFNA2, CNGA3, GFOD3P, CEP43, PPP1R2C,
DTNB, C1QL1, PDX1, TBXA2R, CEP83, GLRA1, ZNF471, INTS1, CROCC, SLC25A23, RBM12B-AS1, RNF17, AKAP5, PACC1, PKD2L2, MBL1P, ATRX, KCNQ2, H2AC15, HOOK2, HCRTR1, GON4L, RAB40A, TSGA10, TACR1,
SMAP1, UNC93A, EPM2A, FOXB1, MX1, TIGD6, SGCA, SEC14L4, LOC100130354, FOXC2, P4HTM, OTOF, KCNG2, EVI5, MTMR7, MMP27, KIAA0753, CACNA1E, PVT1, CDK13, IGH, DLEC1, DNAJC28, RIMS2, RIBC2,
LOC100130741, MAGEB3, B4GALT6, OR7C1, L3MBTL1, HEXA-AS1, CHRM4, TRPC2, SLC25A30, DELEC1, PLA2R1, THPO, SLC8A1, RGS3, ATXN2, CCAR2, DOCK5, BRSK2, NAT8B, SEMA4G, GLI2, TMEM177, GPR68, MLLT1, MYCNOS,
SLC9A1, ZNF771, GNGT1, LRRC23, OR10H2, CYLC1, TEK, HOXD12, EPHA5, BCL2, TAL1, MYO3A, NIN, LOC51145, B4GALNT1, KLHL36, NUDT7, NEK1, KIF1A, DENND6B, F2RL2, SLC9A7, TDRKH, H4C7, HTR1D,
SLC30A4, BPY2, HEXB, PSORS1C1, PRDM9, SRY, ZNF80, SH3TC2, DCAKD, APC2, TDRD12, C3orf36, FUT5, SLC4A5, SPAG8, GPR32, DOCK6, KANK3, PSEN1, GPR75, RBMXL2, FGF8, KEAP1, CTAGE11P, DRD3,
SIKE1, HOXB8, OCM2, FSCN2, ACOXL, DRD4, RS1, CYLC2, IL36R, ITGB1, CSN2, DIAPH2-AS1, LINC03124, TAS2R14, PARVA, BPNT1, CFAP43, GTPBP10, KXD1, EFCAB6, LRRC14, GPR176, HS3ST3B1, PRKAG2, NR2E3,
BRDT, PKNOX1, ARSD, EPCAM, ZNF613, GPR135, FOXL1, GRTP1, TRPC5, ZNF549, LOC647070, GSC2, PCDHA2, SMAD6, KCNH1, TNFRSF4, ZNF440, SLC66A3, FOXD3, SPTLC3, LY6G6E, TERT, ZNF480, ANKRD36BP2, TAF6L,
LPAL2, FAM182B, NAG18, MC3R, PRMT8, GNAO1, TEX41, ACE, FNDC11, ADAM5, OR7E24, NMUR1, GBX2, TYW2, BTG4, JHY, LOC729799, KIR2DL3, MAPK11, RAD21L1, TSPAN2, DCLK2, PMS2P4, JAK3, CEP164,
KLF4, OPN1SW, XYLB, TCP11L1, OR2F1, HYDIN, ASCL2, GAL3ST1, POMT1, CPLX2, NDUFA8, PLEKHH3, ZNF41, SOX14, PCYT1B, PEX11A, KCNV2, HTR1A, SLC22A17, LBX1, PRUNE1, ASIP, ATP8B3, GIP, CXXC4,
GUCA1A, HCRT, FGFR4, CCDC134, POU4F3, MEAK7, TRPA1, FLJ13224, SQOR, TNP2, SLC19A4P, GEMIN8, CNTN2, TEX12, HESX1, MYRF, KIAA0319, CCDC87, RGS14, ZNF287, DESI2, ANKMY1, PPP4R2, RAP1A, ADRA1A,
KLHL22, BTN2A3P, NDUFAF5, KCNK13, PDZD7, AGPAT4, PRM1, RAP1GAP, HES2, WNT1, CNGB1, FBXO24, FLJ11292, EPCIP, CEP41, SPAM1, TMSB4Y, NF1, HCG4B, ANKRD53, DDR1, RXFP3, SLC22A11, RPS6KA5, DOP1A

Down-regulated or lower (300):
STMN2 GTF3C2 CREBZF SNRNP70 WSCD2 MYH7B COPE RPSA SRRT RPL17 LHX5 NDUFAF1 KLHL18 RPS15 NUP205 NRF1 KCNA4 TRAP1 CFAP44 HTT ADPGK RPL9 IQCC ACVR1B NELFB
U2AF2 ZNF783 ATG10 RPL7 FAH ZCCHC4 PDCD1 FABP2 PTPN1 SRCAP GOSR2 RNF40 PIWIL2 RPLP1 LETM1 TTF1 SLC38A1 OSBPL7 NEU2 PAX9 RPS23 DUS2 PRIM1 RPS20 FRMD8
DDX1 TMEM109 SNRPA1 ADH7 PKM SP140 GTF2F1 PWP2 NIPSNAP1 GCC1 RPS19 DDX23 SLC35H1 MKRN3 PIN1P1 RPS10 GTPBP4 NUP188 RPL7A FRAS1 L1CAM RCC1 RPL23A HECA NOL12
NOC2L GNG13 RREB1 PGK1 ARMC6 ASCL3 CBX8 CXCR3 WRNIP1 GABARAPL3 NELFA OSM ZNF428 LOC440792 ZSWIM1 EEF1B2 CHRNA6 EEF1A1 TRAF3 RPS2 SDC1 DPM2 EXTL3 RPS24 MTNR1A
CACTIN PES1 PKD2L1 PA2G4 LRCH4 KCNJ14 CLTB SIRPB1 OR3A3 DPH2 ZNF221 FAM66D RPL12 PUM3 GPATCH8 NCOA3 TAF9B CRYGC HARS1 RUSF1 RPL22 PTPN11 ASNSD1 RPS29 IFNA10
FASTKD4 DDOST ATG16L1 MAPKAP1 TAS2R13 DYNC1LI1 USP16 POLDIP2 QTRT2 IMPDH1 SGSM3 HUWE1 RPLP0 GPR107 DIAPH1 PIGQ SOX1 MAGEC2 SLC27A5 VPS33B POU2F2 SUN1 RFC1 GPR37L1 REXO4
HADHB NRL ODR4 DOLPP1 MLL4 KRT37 PRKN INSL6 RFTN1 FZR1 RPL28 RGS6 ARL4D SEMA6C ARF1 PSME3 VDAC1 RPL14 LIMD1 TTC1 PIGC SPTLC2 IL22 JADE2 RPL18
CCT8 PRKAA2 SNX17 TSC2 KLHL25 TMLHE ARNT KPNB1 ACTG1 RCC1L SERBP1 CDK10 GRIN2C TXN2 DCAF7 SPOUT1 SLC26A1 TMPRSS5 ECSIT BORCS6 ARFIP2 GOLGA8G MIEF1 C3 EIF3D
ANKZF1 APOE RNF121 USP39 FLJ20712 UBE3A CNGB3 CHRD XKR8 SUGP2 FAM32A CACNA1S ELP6 JMJD7 RPL39 ST6GALNAC4 ACOT9 LSM14B SCLY RPL32 PIK3C3 TUSC2 ATF2 ACTR8 NCLN
MBD1 RPS6 AMH AQP6 C14ORF56 STUB1 PTBP1 PPIA TRPM3 RPS12 ZDHHC18 FARSA MFAP3 HCFC1 TAF4 NOP16 SMG6 NFX1 SLC12A3 LGALS13 CDC123 DESI1 PRSS2 ABCF2 EBLN2
H3-4 TUBA4A ITSN2 AKAP8L MSL3 RPS18 ARAF WDR12 NMT1 RHBG NUP88 WDR55 BABAM1 CPS1-IT1 EPRS1 POLG LOC100294145 ARFRP1 TPRA1 HEXA ARL6IP4 ESRRA OR52A1 KIAA1614 C2CD2L
RORB SLC22A14 RHOT2 STK24 DDX31 GIPR RUBCN TRAF6 SMARCC1 RPL41 BAZ2A EMP2 PWP1 KDSR GEMIN7 YME1L1 RPS27 OCLM PROS1 DNAJB12 ELOA DIS3 RPS13 CRY2 PRKCSH

Gene set: ULK1 knockdown 96h A375
